# valinomycin-5957

Organism: Homo sapiens
Source: Harmonizome dataset CMAP Signatures of Differentially Expressed Genes for Small Molecules
Set type: small molecule perturbation
Association: gene-small molecule associations by differential expression of gene following small molecule perturbation
Measurement: gene expression by microarray

Increased expression (99):
ALDH1L1, AP4E1, APOM, ARFRP1, ARHGEF2, ARNT, ASNS, ATF3, BAIAP3, C1orf54, CA4, CBFA2T2, CBX4, CCDC68, CD55, CD8A, CDC42EP1, CDHR2, CEBPG, CFHR4, CHAC1, CHRM3, CLBA1, CLGN, COMT,
CYLC1, DCTN1, DDIT3, DDIT4, DLX2, DRD1, DTNA, DVL2, EHD2, FAM30A, FAS, GADD45A, GP5, GPR87, GRB10, GTPBP1, GTPBP2, HDAC5, HLCS, HRK, IFRD1, INHBE, INKA2, INPP4A, ITGA6,
KIF21B, KLF7, LAMP1, LIF, MAFF, MAP1B, MAPK7, MCF2L, MIP, NAV2, NCAPH2, NFIL3, NFKBIB, NFKBIL1, NGDN, NPY2R, NUMA1, NUPR1, PAPPA2, PCDHB13, PCK2, PIGC, PLIN2, PMAIP1, POLL,
PPM1E, PRPF18, PRSS53, PSPH, PTCRA, QKI, RELB, RNF125, RUSC2, SAMD4A, SECTM1, SH2B1, SLC1A4, SLC24A1, SLC48A1, SLC7A11, SYNE3, TSC22D3, TTLL1, TXNIP, VEGFA, VLDLR, ZNF428, ZNF76

Decreased expression (97):
- PGP (phosphoglycolate phosphatase)
- NOTCH4 (notch receptor 4)
- ARR3 (arrestin 3)
- ZNF506 (zinc finger protein 506)
- FLJ11710
- RNF122 (ring finger protein 122)
- TAF13 (TATA-box binding protein associated factor 13)
- EFHD2 (EF-hand domain family member D2)
- MUC3B (mucin 3B, cell surface associated)
- NPHS2 (NPHS2 stomatin family member, podocin)
- DOLK (dolichol kinase)
- RPH3A (rabphilin 3A)
- RND1 (Rho family GTPase 1)
- PRMT7 (protein arginine methyltransferase 7)
- FASTKD5 (FASTK mitochondrial RNA regulator 5)
- P2RY6 (pyrimidinergic receptor P2Y6)
- MRM1 (mitochondrial rRNA methyltransferase 1)
- SLC67A1-AS (SLC67A1 antisense RNA)
- ODAD2 (outer dynein arm docking complex subunit 2)
- NR2F1 (nuclear receptor subfamily 2 group F member 1)
- GDAP1 (ganglioside induced differentiation associated protein 1)
- CERS4 (ceramide synthase 4)
- EFNA3 (ephrin A3)
- GALNT12 (polypeptide N-acetylgalactosaminyltransferase 12)
- AGPAT3 (1-acylglycerol-3-phosphate O-acyltransferase 3)
- ERCC6L (ERCC excision repair 6 like DNA helicase)
- DNAH17 (dynein axonemal heavy chain 17)
- NES (nestin)
- CCDC71 (coiled-coil domain containing 71)
- ZNF804A (zinc finger protein 804A)
- TRABD (TraB domain containing)
- OPRPN (opiorphin prepropeptide)
- ZNF286A (zinc finger protein 286A)
- BAHCC1 (BAH domain and coiled-coil containing 1)
- HTR1D (5-hydroxytryptamine receptor 1D)
- UBQLN4 (ubiquilin 4)
- B3GNT4 (UDP-GlcNAc:betaGal beta-1,3-N-acetylglucosaminyltransferase 4)
- NTF3 (neurotrophin 3)
- NYNRIN (NYN domain and retroviral integrase containing)
- B3GALT4 (beta-1,3-galactosyltransferase 4)
- ZIC3 (Zic family zinc finger 3)
- GPR157 (G protein-coupled receptor 157)
- B3GNT3 (UDP-GlcNAc:betaGal beta-1,3-N-acetylglucosaminyltransferase 3)
- AFF4 (ALF transcription elongation factor 4)
- RNASEL (ribonuclease L)
- SCD5 (stearoyl-CoA desaturase 5)
- ZNF136 (zinc finger protein 136)
- NIPAL2 (NIPA like domain containing 2)
- SLC17A5 (solute carrier family 17 member 5)
- IQSEC2 (IQ motif and Sec7 domain ArfGEF 2)
- KHDRBS3 (KH RNA binding domain containing, signal transduction associated 3)
- SGCG (sarcoglycan gamma)
- KCTD17 (potassium channel tetramerization domain containing 17)
- USP36 (ubiquitin specific peptidase 36)
- RHBDF2 (rhomboid 5 homolog 2)
- ANG (angiogenin)
- CNR2 (cannabinoid receptor 2)
- SPACA9 (sperm acrosome associated 9)
- SLC12A6 (solute carrier family 12 member 6)
- MAP9 (microtubule associated protein 9)
- KCTD7 (potassium channel tetramerization domain containing 7)
- SMPD2 (sphingomyelin phosphodiesterase 2)
- MX1 (MX dynamin like GTPase 1)
- ALKBH4 (alkB homolog 4, lysine demethylase)
- HCAR3 (hydroxycarboxylic acid receptor 3)
- KLRF1 (killer cell lectin like receptor F1)
- EN2 (engrailed homeobox 2)
- KCNE2 (potassium voltage-gated channel subfamily E regulatory subunit 2)
- PGBD5 (piggyBac transposable element derived 5)
- GPC3 (glypican 3)
- BMP4 (bone morphogenetic protein 4)
- ARPIN (actin related protein 2/3 complex inhibitor)
- MC3R (melanocortin 3 receptor)
- FICD (FIC domain protein adenylyltransferase)
- CARD8 (caspase recruitment domain family member 8)
- LMTK1 (lemur tail kinase 1)
- TMEM121 (transmembrane protein 121)
- EXD3 (exonuclease 3'-5' domain containing 3)
- ITGA10 (integrin subunit alpha 10)
- BRINP2 (BMP/retinoic acid inducible neural specific 2)
- CWF19L1 (CWF19 like cell cycle control factor 1)
- UBTD1 (ubiquitin domain containing 1)
- CORO7 (coronin 7)
- SSTR5 (somatostatin receptor 5)
- ZNF747 (zinc finger protein 747)
- CHPF2 (chondroitin polymerizing factor 2)
- GNL3LP1 (G protein nucleolar 3 like pseudogene 1)
- DRC9 (dynein regulatory complex subunit 9)
- CD53 (CD53 molecule)
- JMJD6 (jumonji domain containing 6, arginine demethylase and lysine hydroxylase)
- KCNS3 (potassium voltage-gated channel modifier subfamily S member 3)
- ITGA3 (integrin subunit alpha 3)
- KMT5A (lysine methyltransferase 5A)
- HSPA1L (heat shock protein family A (Hsp70) member 1 like)
- DACH1 (dachshund family transcription factor 1)
- TMCC2 (transmembrane and coiled-coil domain family 2)
- TGFB1I1 (transforming growth factor beta 1 induced transcript 1)
